# CPC014 HA1E 6H-BRD-K01436366-10.0

Organism: Homo sapiens
Source: Enrichr library LINCS L1000 Chem Pert
Set type: genes differentially expressed after treatment with a drug or compound
Resource: https://clue.io/

Up-regulated or higher (77):
ADAM18, AFF1, AKR1C2, ALOX5AP, AP1S1, APMAP, APOA1, APRT, ARHGAP28, AURKA, BEX4, BTF3P11, C5, CA12, CAMK2B, CCND2, CD2BP2, CDC14B, CLEC4A, CPNE6, CPOX, CSF2RA, CTDP1, CTRB2, CXCR4,
DKFZP434A062, DYRK2, EEF1D, EIF2D, ENPP1, EPOR, FAM182B, FOXC2, GABBR2, GET3, HEMK1, HLA-DRA, IGFBP1, IGFBP2, IL22RA1, KIF3B, LAP3, LILRB3, MEAK7, MPZL1, MSX1, NAXD, NOLC1, NOTCH1, NR4A2,
ODR4, OR10J1, OR7E19P, PDIA6, PIGF, PNP, PPIA, PRCP, PRKCQ, PTMA, SLC38A7, TAF4, TANC2, TBC1D1, TBX2, TGFB2, TLCD3A, TMEM230, TMEM97, UBE2C, XK, ZFAND5, ZNF821, ZNF83, ZNF862,
ZNF91, ZSWIM8

Down-regulated or lower (57):
- EPHB1 (EPH receptor B1)
- TSKU (tsukushi, small leucine rich proteoglycan)
- GPR65 (G protein-coupled receptor 65)
- RBM6 (RNA binding motif protein 6)
- AMMECR1 (AMMECR nuclear protein 1)
- RFX5 (regulatory factor X5)
- ARL3 (ARF like GTPase 3)
- CRHR2 (corticotropin releasing hormone receptor 2)
- TIMM9 (translocase of inner mitochondrial membrane 9)
- ABCC6 (ATP binding cassette subfamily C member 6)
- AASDHPPT (aminoadipate-semialdehyde dehydrogenase-phosphopantetheinyl transferase)
- AKIRIN2-AS1
- ARID3B (AT-rich interaction domain 3B)
- PCM1 (pericentriolar material 1)
- TIAM1 (TIAM Rac1 associated GEF 1)
- EHMT1 (euchromatic histone lysine methyltransferase 1)
- MTCL1 (microtubule crosslinking factor 1)
- CRB1 (crumbs cell polarity complex component 1)
- NCK2 (NCK adaptor protein 2)
- LYRM1 (LYR motif containing 1)
- ATP6V1D (ATPase H+ transporting V1 subunit D)
- GATA3 (GATA binding protein 3)
- BRD4 (bromodomain containing 4)
- TOP2A (DNA topoisomerase II alpha)
- KDSR (3-ketodihydrosphingosine reductase)
- DMAC2L (distal membrane arm assembly component 2 like)
- GPAA1 (glycosylphosphatidylinositol anchor attachment 1)
- AOX1 (aldehyde oxidase 1)
- PHKG2 (phosphorylase kinase catalytic subunit gamma 2)
- NALF2 (NALCN channel auxiliary factor 2)
- AIMP2 (aminoacyl tRNA synthetase complex interacting multifunctional protein 2)
- KNG1 (kininogen 1)
- CCL5 (C-C motif chemokine ligand 5)
- EXOSC4 (exosome component 4)
- ALMS1 (ALMS1 centrosome and basal body associated protein)
- GAPDH (glyceraldehyde-3-phosphate dehydrogenase)
- CISD1 (CDGSH iron sulfur domain 1)
- DLK2 (delta like non-canonical Notch ligand 2)
- ADM (adrenomedullin)
- PTPN1 (protein tyrosine phosphatase non-receptor type 1)
- BCR (BCR activator of RhoGEF and GTPase)
- DENR (density regulated re-initiation and release factor)
- DCUN1D4 (defective in cullin neddylation 1 domain containing 4)
- DRAM1 (DNA damage regulated autophagy modulator 1)
- SGF29 (SAGA complex associated factor 29)
- ARHGAP25 (Rho GTPase activating protein 25)
- SH3BP5 (SH3 domain binding protein 5)
- ANO10 (anoctamin 10)
- PPP2R3C (protein phosphatase 2 regulatory subunit B''gamma)
- APOOL (apolipoprotein O like)
- COPB2 (coat protein complex I subunit beta 2)
- AMIGO2 (adhesion molecule with Ig like domain 2)
- ABCG1 (ATP binding cassette subfamily G member 1)
- ASPH (aspartate beta-hydroxylase)
- CFLAR (CASP8 and FADD like apoptosis regulator)
- CYP1A1 (cytochrome P450 family 1 subfamily A member 1)
- DMWD (DM1 locus, WD repeat containing)
